BRD-A25687296_-666_HEPG2_6.0_h_10.0_um
Homo sapiens, Harmonizome dataset LINCS L1000 CMAP Signatures of Differentially Expressed Genes for Small Molecules

Set type: small molecule perturbation
Association: gene-small molecule associations by differential expression of gene following small molecule perturbation
Measurement: gene expression by L1000 assay

Increased expression (108):
1060P11.3, ABAT, ADM, AGTR1, AKAP8L, ARHGAP29, ARID4A, ARID4B, ATF3, BAZ1A, BBOX1, BCL3, BHLHE40, BHLHE41, BIRC3, CA2, CCL20, CCN1, CCNL1, CDK17, CDKN2AIP, CGRRF1, CHIC2, CLK4, CLU,
CSF2RB, CXCL2, CYLD, CYP27B1, DDIT3, DDIT4, DEPP1, DUSP1, EFNA1, EGFR, EGR1, ELANE, FABP4, FNDC3B, GADD45A, GADD45B, GEM, GPATCH8, GSE1, HES1, HMGCS2, HPRT1, ICAM1, ID2, IGFBP7,
IKBKE, IL32, ING3, IRF1, JUN, JUNB, KDM3A, KDM5D, KLF9, LTF, MAFF, MGLL, MMP9, MTSS1, NFE2L2, NFKB1, NFKB2, NFKBIA, NFKBIE, NINJ1, NR1H3, NTRK2, OPTN, PCF11, PDE4B,
PDE9A, PDGFA, PLA2G4C, PPFIBP2, PPM1D, PSPC1, PTBP2, RAP1GAP, RCOR3, RELB, RFTN1, RIOK3, RND3, SDC4, SLC2A6, SOD2, SWAP70, TIPARP, TKTL1, TLK2, TNFAIP2, TNFAIP3, TNFSF10, TNIP1, TP63,
TRMT13, UGT2B28, UPF3B, VCAM1, ZCCHC8, ZHX2, ZMIZ1, ZNF451

Decreased expression (94):
- CD14 (CD14 molecule)
- EIF2S3 (eukaryotic translation initiation factor 2 subunit gamma)
- TMEM97 (transmembrane protein 97)
- ID1 (inhibitor of DNA binding 1)
- HSPA8 (heat shock protein family A (Hsp70) member 8)
- AKR1C2 (aldo-keto reductase family 1 member C2)
- POU2AF1 (POU class 2 homeobox associating factor 1)
- PFN2 (profilin 2)
- STC1 (stanniocalcin 1)
- SYBU (syntabulin)
- FN1 (fibronectin 1)
- DBN1 (drebrin 1)
- MFAP4 (microfibril associated protein 4)
- CD99 (CD99 molecule (Xg blood group))
- SLC7A11 (solute carrier family 7 member 11)
- TUBA1A (tubulin alpha 1a)
- TIMP3 (TIMP metallopeptidase inhibitor 3)
- TMEM164 (transmembrane protein 164)
- STS (steroid sulfatase)
- TXN (thioredoxin)
- LUM (lumican)
- RNASET2 (ribonuclease T2)
- EPHA3 (EPH receptor A3)
- CSRP1 (cysteine and glycine rich protein 1)
- TFDP1 (transcription factor Dp-1)
- TSPAN8 (tetraspanin 8)
- EMP1 (epithelial membrane protein 1)
- MTHFD2 (methylenetetrahydrofolate dehydrogenase (NADP+ dependent) 2, methenyltetrahydrofolate cyclohydrolase)
- RPL38 (ribosomal protein L38)
- TUBB (tubulin beta class I)
- DNAJB1 (DnaJ heat shock protein family (Hsp40) member B1)
- SOX4 (SRY-box transcription factor 4)
- C14orf132 (chromosome 14 open reading frame 132)
- SMYD2 (SET and MYND domain containing 2)
- COL3A1 (collagen type III alpha 1 chain)
- CALU (calumenin)
- STEAP1 (STEAP family member 1)
- MME (membrane metalloendopeptidase)
- SLC25A6 (solute carrier family 25 member 6)
- DKK1 (dickkopf Wnt signaling pathway inhibitor 1)
- DPT (dermatopontin)
- TMSB15A (thymosin beta 15A)
- LPAR6 (lysophosphatidic acid receptor 6)
- MFAP5 (microfibril associated protein 5)
- UBE2S (ubiquitin conjugating enzyme E2 S)
- HSPA1A (heat shock protein family A (Hsp70) member 1A)
- GREM1 (gremlin 1, DAN family BMP antagonist)
- KCTD12 (potassium channel tetramerization domain containing 12)
- LYZ (lysozyme)
- ENO2 (enolase 2)
- IGHM (immunoglobulin heavy constant mu)
- IFI6 (interferon alpha inducible protein 6)
- SSR1 (signal sequence receptor subunit 1)
- RAB11FIP1 (RAB11 family interacting protein 1)
- EPCAM (epithelial cell adhesion molecule)
- SCD (stearoyl-CoA desaturase)
- DSTN (destrin, actin depolymerizing factor)
- MOCOS (molybdenum cofactor sulfurase)
- FBLN1 (fibulin 1)
- PGK1 (phosphoglycerate kinase 1)
- EMP2 (epithelial membrane protein 2)
- ATP1B3 (ATPase Na+/K+ transporting subunit beta 3)
- MAT2A (methionine adenosyltransferase 2A)
- DLG5 (discs large MAGUK scaffold protein 5)
- HERPUD1 (homocysteine inducible ER protein with ubiquitin like domain 1)
- RPL27A (ribosomal protein L27a)
- RPS11 (ribosomal protein S11)
- SFPQ (splicing factor proline and glutamine rich)
- SPCS3 (signal peptidase complex subunit 3)
- GLUL (glutamate-ammonia ligase)
- GPNMB (glycoprotein nmb)
- IGFBP6 (insulin like growth factor binding protein 6)
- BLTP2 (bridge-like lipid transfer protein family member 2)
- SFN (stratifin)
- ARPP19 (cAMP regulated phosphoprotein 19)
- HSPA6 (heat shock protein family A (Hsp70) member 6)
- TLCD3A (TLC domain containing 3A)
- TMED2 (transmembrane p24 trafficking protein 2)
- S100A10 (S100 calcium binding protein A10)
- CDC25B (cell division cycle 25B)
- AHNAK2 (AHNAK nucleoprotein 2)
- COL1A2 (collagen type I alpha 2 chain)
- MSX1 (msh homeobox 1)
- MMP3 (matrix metallopeptidase 3)
- IGFBP5 (insulin like growth factor binding protein 5)
- SELENOP (selenoprotein P)
- C5AR1 (complement C5a receptor 1)
- OLFM4 (olfactomedin 4)
- TUBB4B (tubulin beta 4B class IVb)
- SET (SET nuclear proto-oncogene)
- TGFBR3 (transforming growth factor beta receptor 3)
- CD44 (CD44 molecule (IN blood group))
- RPN2 (ribophorin II)
- CEMIP2 (cell migration inducing hyaluronidase 2)
